Silenced gene: NUDT16L1
Species: Homo sapiens
Database: CM4AI KOLF21J CRISPRi Gene Perturbation Atlas, Harmonizome

Up-regulated genes (223):
ABCA9, ADAMTSL2, ADH1A, AGT, AJM1, ALDOB, ALG10B, AMN, AMY1A, ANKRD20A1, ANKRD34C, AP2A1, APOB, APOBEC4, ARHGAP40, ARHGDIB, ASPDH, ATP2B3, BIN2, BMX, C10orf67, C10orf88, C2orf66, C8orf82, C9orf152,
CARD18, CARD6, CARMIL3, CARNS1, CASP8, CATIP, CBLN3, CBX8, CCL25, CD274, CD36, CDC20B, CDK14, CELA2A, CER1, CFAP126, CH25H, CHIT1, CIMIP7, CLDN14, CLEC18B, CMPK2, CPB1, CPNE2, CRHR1,
CRTAM, CRYGN, CST7, CXCL2, CYP2C18, DCAF12L1, DDX49, DEPP1, DHRS7B, DLL4, DNAAF1, DNAH8, DNAJC22, DUS1L, EDN3, EFCAB12, EFR3B, ELAC2, ELOA2, ERICH3, ESAM, EXOC4, FAM3D, FOXI2, FOXP3,
GABRA4, GADL1, GATA2, GCOM1, GH1, GHSR, GIMAP8, GLOD5, GLT6D1, GP1BA, GPR84, GRAMD1C, GRIK2, H2BC1, HAVCR1, HBZ, HCN1, HES7, HIGD1C, HJURP, HLA-DPA1, HMX2, HOPX, HS6ST3, HSD3B2,
HSPB6, IGFL3, IL12A, IL2RA, INSRR, INSYN1, ISL1, ISLR, ITGB7, JAML, KAT7, KLC3, KRT79, LACC1, LAPTM5, LILRB3, LIMD1, LOC124900192, LRRC25, MAB21L1, MDFIC2, MEIS1, METTL5, MFAP4, MLEC,
MORC1, MS4A4E, MSI2, MSX1, MYO16, MYOG, NDUFAF8, NLRP5, NOC3L, NR1I3, NRAP, NUDT6, ONECUT3, OR10A2, OR52E5, OR5A2, OR9H1, OR9Q1, OTUD6A, P2RY6, PADI4, PCDHB1, PCDHB11, PDCD1LG2, PDK4,
PKDREJ, PLA2G4D, PLA2G6, PNP, POLA2, POLR2D, POU4F1, PPP1R3G, PRDM16, PRSS36, PTPN22, RAB5IF, RAX, REG1A, RGS9BP, RHCG, RHOXF2, RNASE11, RNASE9, RPF2, RRM2, RSAD2, RTKN2, RTN4RL2, SAG,
SAPCD1, SCML4, SERPINA6, SERPINI2, SHISA9, SIRPB2, SLC10A4, SLC17A8, SLC22A24, SMC2, SMIM31, SOAT2, SOSTDC1, SPAG8, SPAM1, SPATA22, SPMIP1, SRSF10, STAB1, STK36, SYTL4, TAS2R13, TBX18, TCEA3, TDRD1,
TECRL, TEKT5, TEKTL1, TEX13C, TF, TGM2, TIMD4, TMPRSS12, TMTC1, TRH, TSPAN32, TTC24, TUBB1, UNC13A, USP39, UTS2B, VWC2, WFDC10A, WNT9B, ZCCHC3, ZNF114, ZNF283, ZNF831
